Set: A549 M344 10NM 24H
Species: Homo sapiens
Database: Enrichr library Sciplex Drug Perturbation Signatures 2025
Set type: genes differentially expressed after treatment with a drug or compound
Resource: https://jaspar.elixir.no/

Up-regulated or higher (500):
TKT, CD164, TWF1, CLTA, LIN54, KRT18, DAG1, FRMD5, PLCH1, SNF8, UBL4A, CENPI, SLC44A1, CEP128, MEF2A, PDIA6, CSTF3, RSL1D1, SRRM2, RPS24, RPS7, MTCH2, SNTB2, KDELR1, PRRC2C,
DGKD, PHIP, MRPL13, MEIS3, EIF4G3, SLC9A7, ATP2B1, KRR1, NIPSNAP2, STOM, GSTP1, MAPK8, ASAP1, RPL37A, SYT1, SH3KBP1, CCDC137, COX6C, PFKFB3, TRAPPC8, LSG1, USP9X, WDR70, MIA3, VPS13B,
SMARCC2, FKBP9, RPL18, TUFM, ARMH1, RPL32, NDUFS4, NUP42, ABCC2, LRPAP1, DLG5, PRKDC, QRSL1, POLA2, ACLY, PON3, GSR, DSG2, APLP2, EPS8, TTF1, CENPH, AP2B1, TAF2, TTC39C,
TM9SF3, SSRP1, POLR2L, RPS2, ADAM10, EIF5B, SLF2, HAT1, GLI2, BAX, ZNF518A, TBX18, SNX8, TAF3, CENPP, SND1, LMAN2, ADNP, ARPC2, RPL15, HNRNPA1, GAPDH, HNRNPA3, S100A6, THADA,
HSPH1, EZH2, ATRX, BBX, RUSF1, RTF2, TENT2, LDLR, PHF12, GDI2, FLNB, LRRFIP1, NOLC1, NRCAM, NEDD9, MRPL17, PPP1R12B, HUWE1, COL4A5, PTMA, MYH10, SH3D19, GTF3C1, DNAJC5, TPX2,
MARK4, TPR, UBTF, ZZZ3, SLC23A1, RABEP1, NFIA, TUBA1B, MINDY3, ZDHHC9, DIS3L, MORC4, CANX, BRCA1, ACO2, EIF1, RPS6, KANSL1, RNF169, CENPF, KIF4A, MNAT1, RPL35, DCAF1, PABPC1,
HSP90B1, DDX24, RPN1, UXT, NUMA1, NCOA7, PITX1, RAD51B, RCC1, ANXA1, H4C3, VPS72, MMS22L, NAP1L1, TMPO, CDKAL1, FTL, RBM26, MYO1D, TNPO2, FOXM1, ECT2, HSD17B12, UBC, KPNB1,
NCAPD2, TUBB, CBX3, DCDC2, PLIN4, ABL1, ZNF598, FBXW7, HELB, PPP1R12A, BRCA2, PRPF40A, CD2AP, VWA8, ITGB1, CUEDC1, NFX1, COX4I1, RPLP1, FADS2, EIF2B3, PSMD14, PPP2R2A, AKR1C2, SKIC3,
PDE4B, PDPR, BRIP1, PRRC2B, KIF5B, ARHGAP1, RPL35A, ZNRF3, SCD, RDX, RPL19, CEACAM6, HSP90AA1, SH3GL1, NFE2L1, SPTAN1, UBE2V2, NRIP1, KTN1, DHX29, DNMT1, CC2D1A, PHKB, MAP3K5, CALU,
SSR2, MYH9, MBNL1, IARS2, MRPS35, MIS18BP1, PRKRIP1, PCCA, AAGAB, PEG10, RDH10, LTA4H, RPL7L1, DIDO1, RPL8, POTEF, KMT5B, RPS11, NFATC2, DHX9, LMAN2L, GALNT15, LCOR, CFH, H2AZ1,
MAP3K20, RPS14, CLASP1, NOL11, PKM, GNB1, CTNNB1, IGF2BP1, ANKRD26, VCAN, UGP2, GPC6, AKR1B10, TM4SF1, NRG4, PSMD5, SYNE2, TEAD1, AVPI1, ACTG1, DDX56, PPIB, ATP2A2, EGLN1, KIF18A,
NFIB, GPR107, KIF3C, RPL11, RPS16, KDM4C, TMEM131, TMSB10, ETF1, ACSL3, PDIA4, CHD6, ARHGAP21, FLNA, ARL4C, GPRC5A, EPRS1, HMGA2, OAZ1, GSE1, SF1, GDNF, USP47, ZC3H4, CLU,
KLHDC10, SLC35B4, COX8A, TFCP2, TGOLN2, USP22, TRIM9, PLCB1, SLC12A2, COX5B, LY6E, SEMA4G, AKAP1, PUM2, SLC7A11, TMCC1, TRMT112, UQCRH, SLC39A6, PM20D1, COPA, AIG1, SKAP2, RHOC, PLOD2,
ZC3H13, APBB2, PAPOLA, CEP290, ST6GAL2, ATP5MC2, DHCR7, ERC2, METTL15, RPL27, ZNF507, ATRAID, SET, STRN, GPBP1L1, GNL3, SIPA1L3, RTN4, SLTM, PLOD1, MKI67, PDS5A, PBX1, DSPP, RTN3,
PSMD1, NEDD8, TNRC18, BCAP31, TPI1, STAT6, AKR1C1, RCC2, CUL1, RFX7, RNF220, VPS13A, ATAD2, DCBLD2, RPL29, OSBPL9, CCDC138, SPTBN1, MPHOSPH9, CPT1A, COXFA4, ANLN, DBNL, METTL5, SMC4,
AKR1B1, SUPT3H, GNPAT, RPRD2, STAG2, SETX, ZNF791, EIF4G2, API5, SH3RF2, RTN4RL2, IPO5, TOP2A, BFAR, CEBPZ, NEIL3, CALM1, CPNE4, PLEKHH2, FANCI, CCDC57, EIF3D, FTH1, IRS2, TTLL4,
KDM5A, NUP107, SRBD1, IER5L, CKAP4, AVL9, MYBL2, CDK4, FARS2, SLC16A1, BAZ1B, DKK1, AAK1, NUBPL, HSPD1, ALDH1A1, SLC46A1, SUMF2, VMP1, MARCHF8, TRIM28, LRP10, BAZ2A, REEP5, DENND5B,
CLIC1, ALS2, TP63, CCNB1, CDC50A, VIM, CLSTN1, CALM2, RPLP0, YME1L1, LASP1, HNRNPU, RANBP2, CAPZB, ITPRID2, ORAI2, PARD3, CEP350, WNK1, MGRN1, SNX24, SETBP1, PRIM2, ARPC5L, HSPA4,
KRT7, KMT2A, NCOA3, IMMT, MARCHF6, CDK5RAP2, SNW1, SNRPB, KRT8, HADHA, CREB1, ELOVL6, WWTR1, DHX36, RCAN2, GPATCH4, RNF213, RPS17, MAP7, PUM1, FBH1, FANCA, RPS18, USP6NL, CENPK,
KRT81, RHOBTB1, DDB2, CHD4, EREG, DPP8, RBMX, SIL1, MTUS1, SLC25A3, BTBD1, DTL, COLGALT1, MIA2, RRBP1, HELLS, XPO1, TMEM181, RPL27A, KMT2C, RFWD3, YWHAB, MARCKS, LGMN, SMC5

Down-regulated or lower (500):
ALDH3B1, HIF1A, ABCC3, GRAMD1B, TMTC2, LOC112694756, GNPDA1, TANC2, PPM1H, SESTD1, ELL2, SRGAP1, PPM1G, AGPAT5, USP34, SMAD3, NRP1, MAML3, FBXO28, DDOST, TRAPPC9, TNFRSF1A, RHPN2, PICALM, HDGFL3,
PHTF1, ERC1, CACNA1D, SCFD2, SEPTIN9, VTI1A, SPIDR, USP53, SMIM14, SMOC1, TTC17, ABL2, SEMA3C, ST3GAL5, EIF1AX, GBE1, CCT5, MGLL, EYA4, ARFGEF1, CLIP2, RBFOX3, ARHGAP12, EPN2, EML4,
LGALS3BP, UXS1, CAMK1D, TBL1XR1, ZFAND3, FAM222B, DENND4C, SNRPD2, WDR26, UBAP1, LRCH1, SRSF4, S100A11, LRP1B, ARL8B, ACBD3, GPATCH1, OSGIN2, SIK3, SBF2, PPP1R21, MUC5B, N4BP2L2, ANKRD17, FNDC3A,
TANK, CACNA2D1, ATXN1, SPAG9, NQO1, DSCAM, NFAT5, RNF19A, TGFBR2, PHF20, ATXN3, ATE1, ACTN1, SIDT1, SRPK2, CCDC146, CHORDC1, MYO1B, ABCC4, LRP11, TCF12, PDE4D, DAPK1, TRIP12, NEK7,
CCT8, UBR3, FLVCR1, UBE2L3, TCERG1, SLC17A5, ZFHX3, CDK19, ARIH2, FAM120B, CTSD, NR3C1, CAPNS1, CHMP1A, PCED1B, BMPR1B, LARS2, EXOC1, GLIS3, PRKCA, GNG12, DUSP16, MCU, PTER, QRICH1,
NSRP1, FHIT, FOXP1, PLEC, RIOK3, STK24, ZKSCAN1, PTPRJ, ABCC1, MUC5AC, RABGAP1, VPS35L, SVIL, PTPN12, CLIP1, DNM1, BICC1, SOCS5, ARHGEF11, RHBDD1, PSME4, PDE8A, LIMCH1, SUFU, USP36,
EZR, NEDD4, FRMD3, RAB1A, HDLBP, GCNT2, RC3H1, TRIO, OPHN1, PDE1C, TSEN2, NECTIN2, MB21D2, PHPT1, PTPN4, SLC9A8, UBR4, NMT1, TMOD3, FBXO34, ATP6V1D, LUC7L3, GATAD2B, ZFR, ADCY9,
CABLES1, PHC3, RAB35, CHD9, R3HDM2, GRAMD1A, RBM39, IGF1R, LUC7L, KANTR, HPCAL1, SQSTM1, ATAD2B, MMS19, TXNRD1, IMMP2L, FBXO17, VCF1, PLEKHA6, CTBP2, SLC25A2, ACBD5, MACF1, WWOX, SREBF2,
PATJ, NEO1, MTDH, FGD6, ZFAND6, MPV17, NR4A2, FCHSD2, FNDC3B, PHACTR2, ANAPC1, CAPN2, DNASE1, SOS1, CDK13, CMTM8, CUX1, GPCPD1, NVL, GPAT3, LPGAT1, SUGP2, MKLN1, KIAA1958, MAP3K2,
EXOC6B, ELP4, TMEM123, PAN3, ZSWIM6, CCDC91, MLH3, CNKSR3, SERPINE1, UBE2G1, SPPL2A, PLCB4, KPNA1, HNRNPC, NHSL3, LRP12, ATXN2, LRMDA, HSF1, CD151, EEIG1, SLC39A14, FMNL2, TTC28, AP1G1,
UBE2E1, PIR, LHFPL2, SLC39A11, ITPRIPL2, SMAD2, ARHGAP5, EPHX1, AGO2, CENATAC, EGFR, PSD3, VPS54, AUTS2, DPM1, IGSF11, MYO10, SLC35F3, TBL1X, PKP4, RAI14, TOP6BL, GJD3, ARHGAP44, DNAJC7,
DENND1A, GPRIN3, TMEM120B, AGAP1, MEGF9, EPAS1, APP, SMC6, FOSL1, GRK5, CYB5B, MAP4, AKAP13, VEZT, STX8, CLHC1, KANK1, ASXL1, CMIP, SPG11, BABAM2, BTBD9, LTBP1, VPS13C, POLR1A,
MTCL1, KATNBL1, NBEA, SSH2, COP1, CTTN, FOXK2, UHMK1, CYP24A1, SYNRG, RNF34, MYO1E, MYDGF, IGF2BP3, SLC39A9, ETNK1, NUMB, RBM5, ASH1L, DDHD1, PER2, FBXL20, ZXDC, RPS6KA3, GTF2A2,
NSMCE2, BCAS3, ERGIC1, LRPPRC, PTPN3, NRG1, WDR43, CCDC92, ITCH, MYOF, TFPI, BIRC6, CPEB4, C5, KYNU, PSAT1, APTX, ELF2, RUNX1, BCL2L1, KDM3B, LDLRAD4, ARHGEF28, MLPH, TNFSF15,
LGSN, PACS2, GATAD2A, NFKB1, ADAM23, USP14, ZNF652, DDX55, AGO3, TUG1, ZMYM2, VAMP2, MRPS27, KIAA0319L, IRS1, SLC35D2, FAM168B, NTN4, LMNA, LIMD1, SLC7A5, ST3GAL1, MIGA1, CNTNAP3B, TFDP2,
BMPR1A, FOCAD, EXT1, DZIP1, ATP11B, RAB2A, PACS1, UBE2D2, UBR5, PLD3, UBE2K, SEMA3A, LPP, UBE2Z, PLPP1, DCAKD, ZNF609, GNE, SERINC5, DHRS3, SRP68, AOPEP, ARHGAP26, AKT3, TLK2,
ATP1B3, GNB5, RPS6KB1, TP53, RAB3GAP2, ACIN1, KIAA1549, ERRFI1, CDR2, RANBP17, SETD5, CBFA2T2, TBC1D8, NCOA2, ZSWIM7, GFPT1, OLA1, COL4A3, ANKIB1, WAC, UCK2, RBPMS, DOCK10, CRIM1, ARHGAP17,
LGALS12, FBXL17, DHX57, RILPL1, IGFBP4, ARID4B, RORA, MYO9A, PHB1, RALY, EFNA5, RHOF, KIAA0930, EXOC4, MAPRE2, MCPH1, ZNF438, PDE10A, L2HGDH, MZF1, KCNT2, ANAPC5, MSRB3, ZNF148, SEC11A,
SLC25A13, JMJD1C, GMDS, CLTC, IQCJ-SCHIP1, PTK2, GGNBP2, P3H4, LARP4, PTPRS, MED27, CSTPP1, PCNX4, AKAP12, CCT4, CEMIP2, RHOA, TOP2B, PCDHB16, ANKRD27, RAP1B, ANKRD44, MED13L, PTPRF, GABPB1,
TMEM65, GPATCH8, THSD4, CCND3, NCOR1, CATSPERB, IL15, AMBRA1, REEP3, UBAP2, ENOSF1, ZBTB20, SHLD1, HECTD1, TEX2, LRRK2, DNAJC1, METTL16, WWC1, PPP1R13B, TTC7A, VPS53, MAP1B, AP3B1, TET3
